# BRD-A11706664_EI-332_HCC515_6.0_h_10.0_um

Organism: Homo sapiens
Source: Harmonizome dataset LINCS L1000 CMAP Signatures of Differentially Expressed Genes for Small Molecules
Set type: small molecule perturbation
Association: gene-small molecule associations by differential expression of gene following small molecule perturbation
Measurement: gene expression by L1000 assay

Increased expression (28):
SLC1A3, MAGEA3, HMOX1, NUP153, MCUR1, KDM5B, HEBP1, NR3C1, MKNK1, MAGEA6, C1QA, TNS3, KCTD12, FABP7, VEGFA, CXCL13, OBSL1, NUDCD3, DLX2, PGGHG, LTF, PLPP3, C1QB, VCAM1, MBNL2,
1060P11.3, MRPS30, IL32

Decreased expression (49):
ABAT, ADD3, ADI1, ASAP2, CAST, CCND1, CD200, CEP15, CLTB, COL14A1, COL15A1, CPE, CYBA, DKK3, DPP4, EIF5A, FBN1, FGF13, GAA, GOLGA8A, HEPH, IGF1R, IGFBP5, ISG15, ITFG1,
ITM2A, KIF14, LY75, MFAP5, MPDZ, NAAA, NDN, NPTX2, NT5E, PBLD, PBX3, PRKAR2B, PSMB10, RAB4A, RGS5, RPL39L, S100A2, SFRP1, TCTN1, TFF1, THBS2, TMEM47, UGT2B28, ZBTB20
